Up-regulated Genes In Striatum From The 75 Wk MJD84.2 Mice GSE107958
Mus musculus, Enrichr library HDSigDB Mouse 2021

Study: GSE107958
Set type: gene signatures collected for Huntington's disease research
Resource: https://www.hdinhd.org/

Genes (32):
Acy3 Bmp4 Chdh Cldn14 Dct Dmrta1 Enpp6 Esm1 Eya4 Fgfr4 Gucy2f H4c2 Htr2a Irak3 Lad1 Matn1 Mcemp1 Nr1i3 Nt5e Ppl Prob1 Prx Rag1 Rgsl1 Sack1b
Sgcz Slc45a3 Slc67a1 Strip2 Tmc3 Tnfrsf13c Zar1l
